Genes Down-Regulated In Expression In Striatum Of 90 D HdhQ111 HD Mice With mGluR5 WT Background GSE50379
Homo sapiens, Enrichr library HDSigDB Human 2021

Study: GSE50379
Set type: gene signatures collected for Huntington's disease research
Resource: https://www.hdinhd.org/

Genes (32):
ADGRF5, AIM2, ALAD, CA12, CCL19, CCL27, CDHR1, CRYAB, DCTN3, DNAH6, DUSP12, EAPP, EPM2A, GABRA2, GAS5, HMBS, HSD17B7, INVS, JPT2, LPL, LTA4H, LYPD1, MID1, OCEL1, PCDHB5,
RNASE1, RPL26, RPL26L1, SFRP1, SHISA6, SIGMAR1, SLC15A2
